Gene set: CMPK1
Species: Homo sapiens
Database: Harmonizome dataset CM4AI KOLF21J CRISPRi Gene Perturbation Atlas
Description: cytidine monophosphate (UMP-CMP) kinase 1, cytosolic. This gene encodes one of the enzymes required for cellular nucleic acid biosynthesis. This enzyme catalyzes the transfer of a phosphate group from ATP to CMP, UMP, or dCMP, to form the corresponding diphosphate nucleotide. Alternate splicing results in both coding and non-coding transcript variants. [provided by RefSeq, Feb 2012] (NCBI Entrez Gene Database, 51727)
Set type: gene perturbation
Association: gene-gene perturbation associations by differential expression of gene A following perturbation of gene B
Measurement: gene expression by RNA-seq

Increased expression (236):
ABCC3, SOX30, BAHCC1, ZNF99, DCST1, CRYBA4, TMEM184A, PXDC1, CA7, RASA4B, GML, POTEF, PTPRQ, CTF1, CCL25, PCDHB12, CLDN5, TSGA10IP, SPMIP9, FIMP1, UBXN10, C11orf42, SMIM41, NWD1, ERMN,
RIBC1, FAM3D, LHX6, SIM1, SSPN, TAS2R13, ZNF699, SHE, CELA3A, SYCE3, RAX, CD14, ATOH8, CD1D, UGT1A8, PRICKLE4, TMEM176B, ARSF, MUC1, ADH7, NPPB, FOXA2, LYZL6, MS4A15, GPR22,
DPPA3, KAT7, TNFSF10, TNS4, OPRL1, GFAP, ESX1, SLC22A13, GSTM2, PCDHGB3, LCN12, GLYAT, TNNI2, C1orf146, SLC26A1, CPNE8-AS1, ACER1, KRT80, TBC1D3L, SMPX, TREX2, TMEM40, ASB2, C3orf80, CXCL13,
MYH8, BGN, PRRT1B, C4orf54, CIBAR2, SEPTIN12, CATSPERZ, CCN5, MYOCOS, HTD2, MYL10, HNF1A, WDR93, LTBP2, CCDC9B, GJA5, ZNF285, EQTN, SLC6A1, NPAP1, AKR7L, BBS5, CXCL16, GOLGA7B, FGFBP1,
CLEC17A, CLDN22, CDKN2A, INSRR, C6orf118, AWAT1, OVOL3, MS4A4E, ASGR2, C5AR2, TMEM132E, MR1, RAB40A, TUBA8, DKKL1, CST9, ANKRD61, GOLGA6B, CCDC154, FBXO39, FAM25A, ACKR2, MC5R, PRR15L, PRSS57,
IL12A, FOXS1, TIGIT, F2RL2, TPSB2, SLC6A13, CRHBP, VAV1, HIGD2B, MYH7B, CLEC1A, SLC25A34, SFTA2, TEX29, CDH17, B4GALNT2, EMP1, ENTPD3, PCDHGA4, VWA7, SFRP4, CRYBA1, MORN5, SPHKAP, ZNF835,
SLITRK1, FGF5, FOXG1, ITIH2, NLRP6, SPACA3, DCST2, EVPL, PITX2, FAM81B, PF4V1, TIE1, STAP1, KRTAP4-9, CTDNEP1, STEAP4, RAB7B, RNF222, GH2, HEPN1, GRP, TEX36, PPP1R3A, VTCN1, TEX35,
TCEAL8, PTK2, TMEM186, NYAP1, TNFSF13, ANO2, IFIT5, TMEM38B, RBM7, CYBRD1, DDIT3, MPP3, ZNF442, CCDC66, ZNF416, MGAT2, CINP, GRAMD2A, SUMO2, ATP13A2, CCDC121, INSL3, FMN1, CDC50A, ARMC2,
TAS2R20, FRZB, NCKAP5, AJM1, GADD45B, HTATSF1, ATP1B2, BPHL, CDH24, PTK2B, CRIM1, EXOSC5, ZNF514, ZIC3, INO80B, GGCT, CNOT2, RAB39A, ZNF562, ZNF266, RWDD3, OXSM, ZNF862, PPOX, NUTF2,
ERVH48-1, GTSE1, HLA-A, AGAP5, GPC5, SIRT5, BRF1, RPL12, PHLPP1, SPTBN2, AAMP

Decreased expression (120):
OR2A42 FAM161B EYA4 WEE2 ASCL5 TMSB15B ADAM21 PPP1R3D HSPB6 TACR2 KCTD11 ANKRD33 GPR78 DPYSL2 PTK6 GFRA3 EGFL6 SERPINE3 SERPINA10 GIP TGFB3 GNAT2 HPGD MX1 TMEM82
CD160 STOML1 TRIM34 GOLGA8R SPACDR PTPN20 PVALEF ZNF547 ZGLP1 GDPD3 CDC20B CISH LYST LOC124904542 ZPBP NPPA ETV3L HSD11B1 CEP43 NR2E3 ZNF284 GRHL2 DENND1B DNAJA1 RNGTT
RIT1 PFDN6 SLC75A1 MAP2K1 ST7L SURF2 CCDC47 COLEC12 MASP1 USP5 GPR155 CTBS CCDC22 NECAB2 WLS CSTF3 FAM184A VRK2 ARHGAP24 TRNAU1AP SLC45A1 NFKB2 DEPDC7 UGT8 XKR7
TMEM204 H4C1 SLCO2A1 PPM1D MAPK10 RBM39 STK31 BOLA2B NDUFAF7 HLTF MIF4GD RPRD2 AKT1S1 PPP1R14A ENTREP2 ZNF319 MGAT5 TAP2 ZNF587 ELOVL5 PALM CORO2B NUDCD3 PAMR1 KCTD7
RANBP17 NDUFS1 SRRT ABCB8 SLC25A53 MSH2 CHEK1 POU2F1 B4GALT5 NLN PLEKHG3 MSS51 MAP6D1 ARHGEF6 BTBD9 ARRDC2 ATR DHODH ZDHHC17 GRIA3
